Organism: Homo sapiens
Source: Harmonizome dataset LINCS L1000 CMAP CRISPR Knockout Consensus Signatures
Set type: gene perturbation
Association: gene-gene associations by differential expression of gene A following perturbation of gene B
Measurement: gene expression by L1000 assay

Increased expression (249):
FABP4, PTK2, CD40, CXCL11, GBP1, MAP7, CXCL10, IFITM1, SGK1, CXCL9, METRN, RNASE1, IDO1, ISG15, AMIGO2, RSAD2, IFI27, KDELR3, ANXA3, SNAI2, HBB, MECOM, MFAP5, TNNT1, PTGIS,
CXCL14, IFITM3, TXNDC9, DYNLT1, STXBP2, GZMA, GCH1, CXCR4, DNMT3A, SPINT2, COMP, ADAMDEC1, TGFB1, BST2, S100A2, SPARCL1, SST, C1QA, GNG11, PMP22, C1QB, PHACTR2, ADIRF, PLAU, MMP11,
MDK, CA2, PARP12, ARNT2, TCEAL9, HERC5, COL10A1, PDGFC, TM4SF1, MS4A4A, ALDH1A1, HLTF, RIN2, CEBPA, ASPN, IFI44, HS2ST1, PSCA, TPSAB1, MMD, EHF, GMPR, FSCN1, CCL8, ACTN4,
SLC7A5, IFIT3, TIMP3, OASL, ID1, CEACAM6, IL1B, APOA1, CLEC2B, AMDHD2, DSE, SLC39A8, FTH1, ABCC5, LY96, ELF4, ETS2, S100P, PLTP, CLU, ACKR3, F13A1, SKAP2, FGFR2, SULT1C2,
NINJ2, LHFPL2, IFIT1, IL18, TXLNA, PDGFD, DNAJA3, DAP, CTSH, GSTM3, STK39, TOR4A, FOLR1, COX7A2, IFI44L, RGCC, SLC16A1, RNF6, CCL4, SERPINE2, TMEM126B, SAMSN1, SQLE, ELK3, IFI35,
SCGB2A1, PRSS8, PRKD3, PITX1, COMMD8, HOPX, POLR2I, CCL5, TUFT1, TFEC, LIMS1, PCSK6, ABCC4, ECM1, TPRKB, FTL, TMEM14B, OAS3, EPHX1, KRT18, RYR1, CILP, GRAMD2B, TENT4A, MAD2L1,
TFAP2A, FGFR3, MERTK, DDX60, EPYC, THBS1, SLCO4A1, AKR1B1, ANPEP, PSMA6, PDCD10, KRT8, SAMD9, IL1R1, ENPP2, LMO2, BAG2, MRPS12, CPE, SOCS2, BAD, HPGD, CST3, RASSF2, TBC1D16,
LAPTM4B, ZFP36L1, VWF, SIK1, IRAG2, HOXD1, RHOD, AREG, ACP5, DCAF10, ANXA1, SRC, VBP1, PDGFRA, DUSP11, MGAM, GOLT1B, SUB1, SOCS1, GALNT6, CD46, TNFSF10, WSB2, WASF1, GNG10,
PXDC1, ACTN1, IKBKG, ITGA6, CPA3, PLA2G4A, PLA2G7, EFEMP1, MET, ANXA4, GSTP1, TAX1BP3, TAGLN, FBLN1, CDH11, LGALS2, CDK2AP1, EEF1A2, HMGN3, TSPAN13, IFI6, PPIC, CCNE1, RNF19B, RTN2,
EMX2, TOB1, PDLIM7, PLVAP, CD52, WTAP, N4BP1, HTATIP2, CLIC3, PCK1, DAAM2, IFIH1, GLS, BCL2A1, CLIC2, GALNT3, SPP1, UPP1, PRAME, ADIPOQ, TBC1D9, PLIN1, TMEM14A, TMEM165

Decreased expression (250):
SSBP2, SNAP25, PUF60, GLOD4, SYBU, CA12, PBX3, CHGB, NEFM, FABP7, TM9SF3, FLRT3, IKBKE, PRUNE2, MAOB, SLC2A3, NELL2, IGFBP5, BPIFA1, PKIA, GPM6B, LMO3, UCHL1, OGA, GPM6A,
DDX11, HERPUD1, LRP4, TENM1, NRN1, SCGB2A2, KRT1, TAC1, CCL20, SLC4A4, PTN, LRRN3, S100B, BEX1, NEBL, VEGFA, AGTR1, SCN3A, CALCA, KCNJ16, MT1X, FCGBP, STMN2, AKAP12, ITM2A,
DCLK1, MZB1, GAP43, PCSK1, CXCL12, NREP, KCND3, PCDH9, PEG10, HLA-DQA1, EEF1D, ENO2, MYT1L, ASS1, LORICRIN, THSD7A, NRCAM, OPHN1, RTN1, NVL, NRIP3, ATP1B2, ZIC1, GSPT2, PNMA2,
NAP1L2, VSNL1, AZIN1, STUB1, TRIM9, IKZF1, NPTX2, WDR7, SCD5, TUBB2B, CNPY3, FAIM, RELN, SERPINB4, RUNDC3B, CDH18, GLDC, TFF3, AMPH, ABCG2, ELOVL2, KRT2, INSR, RET, FRS2,
OPN3, CDH1, APOD, PTHLH, SOX11, TMEM255A, PTPRN2, NUDT11, ZC2HC1A, TCF7, SGCG, COLGALT2, IGSF1, CMAHP, GNAL, CD1A, RARRES1, PLP1, DSTN, FOXG1, DNTT, PTPRZ1, BHLHE41, GAL, MAP1A,
ARHGEF6, EMP2, FGA, CXCL13, CD44, PAK3, ZMAT3, TFPI2, IMPDH2, IPO7, FUT1, PAMR1, SOX10, BMERB1, SOBP, MAOA, ASCL1, PRKCA, FIS1, ADAM22, DIRAS3, RGS4, TMEM45A, SFTPB, FGF1,
SLIT1, VWA5A, SEPTIN9, XPO7, ZFP36L2, PTBP2, RUBCNL, BMP2, PDE4D, DNAJC7, SV2A, PADI2, PTGS2, CDH10, NPIPB3, COX15, EIF4B, FLT3, ARHGAP32, PTEN, NFATC3, DTX4, FGG, EPN2, SELL,
NOVA1, CYP1B1, EIF6, TMEM87A, CDH6, XYLT1, IRS2, KAT7, NSG2, CES1, HELLS, GNA13, HAL, MUC4, SCAND1, BBOX1, CH25H, SCNN1A, SERPINA3, RALYL, MPZ, MAP2K5, CDO1, HSPA5, SV2B,
STRA6, MAP1B, TIMP4, DNMT3B, SYT1, SNAP91, FGB, AKT3, RAB14, CASD1, NRXN3, ATP5F1A, SCGB1A1, IL2RG, FAR2, HNRNPL, NBEA, SATB2, SCN3B, BCL2, CFDP1, HNRNPAB, RAB6B, CP, CD1B,
ALDH5A1, PGAM1, ATP1A2, PARM1, EYA2, HNRNPA1, PMP2, KLF6, MBD1, STIMATE, RORA, FKBP5, RAB15, MTUS1, SLC25A12, TNC, C1orf21, B4GALT6, YLPM1, MAMLD1, RNF125, EIF5, TMEM35A, OXA1L, CRABP1

Gene list: IL17RB
interleukin 17 receptor B. The protein encoded by this gene is a cytokine receptor. This receptor specifically binds to IL17B and IL17E, but does not bind to IL17 and IL17C. This receptor has been shown to mediate the activation of NF-kappaB and the production of IL8 induced by IL17E. The expression of the rat counterpart of this gene was found to be significantly up-regulated during intestinal inflammation, which suggested the immunoregulatory activity of this receptor. [provided by RefSeq, Jul 2008] (NCBI Entrez Gene Database, 55540)
Link: https://ncbi.nlm.nih.gov/gene/55540
